# CB-44-RT90_1uM

Organism: Homo sapiens
Source: Harmonizome dataset NIBR DRUG-seq U2OS MoA Box Gene Expression Profiles
Set type: drug perturbation
Association: gene-drug perturbation associations by differential expression of gene following drug perturbation
Measurement: gene expression by RNA-seq

Dose=1uM, Pivagabine, CRF Receptor Antagonists targeting CRHR1, CRHR2 (Novartis, 68888)

Increased expression (3):
- PHLDA2 (pleckstrin homology like domain family A member 2)
- ATP1B2 (ATPase Na+/K+ transporting subunit beta 2)
- DRD2 (dopamine receptor D2)

Decreased expression (20):
HSP90AB1 DHRS2 SKA2 DDIT4 RPL22L1 HADH NPM1 ID1 MYOM2 SDHC SLC25A3 PTPN4 SNRPA XPC MAP3K7 PITHD1 HIF1A G3BP2 SIK2 PCF11

Link: https://pubchem.ncbi.nlm.nih.gov/compound/68888
